# DOT1L

Organism: Homo sapiens
Source: Harmonizome dataset LINCS L1000 CMAP CRISPR Knockout Consensus Signatures
Set type: gene perturbation
Association: gene-gene associations by differential expression of gene A following perturbation of gene B
Measurement: gene expression by L1000 assay

DOT1-like histone H3K79 methyltransferase. The protein encoded by this gene is a histone methyltransferase that methylates lysine-79 of histone H3. It is inactive against free core histones, but shows significant histone methyltransferase activity against nucleosomes. [provided by RefSeq, Aug 2011] (NCBI Entrez Gene Database, 84444)

Increased expression (249):
AQP3, NFATC3, HOPX, PAN2, CARMIL1, CEACAM6, S100A8, CCDC92, CD8A, SLPI, NELL2, TARP, KYNU, MAFB, IKZF1, TSPYL5, DNAJC12, CXCL14, RARRES2, S100A9, CCL19, ATP8A1, CCL5, TIMM17B, CASP10,
CCNA2, CD3D, LCK, WFDC2, SERPINF1, AMH, C2CD2, SFTPD, CYP1A1, ID1, NPTX2, CEACAM5, CXCL1, CCL21, BGN, TCIM, EPCAM, GZMK, LPCAT1, LPAR6, ANXA3, SRD5A1, S100P, CCL20, NEBL,
DHCR24, IFITM1, FYB1, CEMIP, ADGRG2, CEP15, CD2, TSPAN8, MT1F, MALL, IL32, NVL, CXCL12, AKR1C2, FBLN5, SFTPA2, SCGB1A1, CSTA, MSLN, CP, ERAP2, CYP2B6, FEZ1, CMAHP, UQCR10,
LZTFL1, ATP6V1D, GNA14, CSGALNACT1, GZMA, MLF1, LTB, NKX2-1, ABHD6, POLR2I, QPCT, RETREG1, SCEL, CYP4B1, SELL, CYP1B1, EFNA1, TSPAN7, FUCA1, GIMAP6, HS2ST1, IFT57, MAL, CEACAM7, PRF1,
LIMCH1, IGFBP3, NR2F2, GPX3, TMC5, ADO, GLS2, CPE, MYO5C, IGF1, TLR4, MXRA7, BCL11B, SLC6A14, ABLIM1, INHBA, H2BC5, QDPR, PDZD2, SLC39A8, LPXN, GET1, ITK, RARRES1, SFTPB,
C7, KLRB1, KRT17, CDS1, PKP1, PRKCQ, NRN1, CCL4, C4BPA, RGS10, TNFRSF1B, LAMP3, TACSTD2, ENO3, RELN, STON1, MYL6B, TNNC1, IRS2, CXCL9, ARG2, LAMA2, TRIM36, CR2, MPZL2,
CD7, SPOCK2, NKG7, PRKCH, MEOX1, LGALS13, EXOSC4, KRT6A, PON3, MCOLN1, DNASE1L3, PRKCB, CXCL6, NDUFAF3, PIGV, NFE2L3, S100A14, CARHSP1, PLA2G2A, GPR171, DPT, PIGP, ABCA3, EGR2, SERPINB6,
PRKCZ, NDNF, PCP4, RFC5, CXCL13, ADGRF5, CLDN5, THAP10, POMZP3, TSPAN1, RRAS2, CD27, POLR2L, ZDHHC4, SOCS2, DACH1, ALDH1A3, SPARC, F8, COX17, CADPS2, TSPAN13, PARM1, SPINK5, CDC42EP3,
DEGS1, USP7, RPH3AL, GZMH, CPVL, CD3E, MYCL, ATP1A1, ANOS1, GNAS, PRR15L, AKR1C1, HLA-DPA1, NANS, MARCO, MPHOSPH9, H2AC6, CCR2, STK39, FAIM, DKK2, CXCR4, TMEM176B, MAPK13, FXYD1,
MARCKSL1, IL27RA, BEX3, ASB9, TSPAN4, TFF1, E2F8, PQBP1, RNASE6, BSCL2, GZMB, NAT1, ST6GALNAC2, OARD1, KRT7, FPR1, SLC1A1, GTF3A, MUC4, MTARC1, CNPY2, AGR2, ICAM3, IRS1

Decreased expression (250):
E2F2, CA2, CDC20, SPP1, EFHD1, STC2, COL4A5, NEAT1, KRT23, SNAP25, MEIS2, EEF1A2, MME, MYOF, GATM, SPINK1, STAT3, GJA1, SRC, PMP22, ANPEP, NUSAP1, HAPLN1, JAG1, MTCL1,
ABCC5, ADM, TUBB2A, DNAJA3, COL15A1, PCCB, PTN, RRS1, SFRP1, SCGB2A1, FAM3C, HOXB2, SCRG1, GSDME, AZU1, AK4, DIPK1A, FNDC3B, TPBG, APBB2, GLDC, TFRC, AGRN, GRIA2, PFKL,
HHEX, DEFB1, PITX3, F13A1, REG3A, PLOD2, MS4A3, TUBB6, RTN2, APOB, KDM3A, HERPUD1, OAT, VCL, LOXL2, IGFBP2, KRAS, COL4A6, CA12, CTSG, COL4A1, PBX3, LRIG1, ENPP2, CLC,
GAS1, LRRC17, NID1, SLC2A3, TM4SF4, PRG2, EREG, SLC14A1, HMGB2, SYNM, SST, AMIGO2, BEX1, TPM4, SRPX, DDX21, OGT, NIBAN1, PXDN, PLXNA2, RGS4, DLX5, PRTN3, RAP2A, APOA2,
UGDH, FBN2, HNRNPL, ANP32E, NID2, PPP1R3C, SERPINB2, HNMT, CD164, MMP11, VEGFA, HSPA5, PCLAF, HLA-B, RNF128, IFIT3, TACC1, EIF2S3, BBX, TGFBR3, SEMA3C, SLC16A1, PDZK1, CALR, ACADVL,
TSPAN5, IDE, DEPTOR, TRAM1, ZFP36L2, TNKS2, IL1B, SNCAIP, ALDOB, COL3A1, TRIP6, ACTG2, ITGAV, LEPROT, PDE8B, ACTB, EFEMP1, SERPINB8, SERPINA6, CHGA, TPM2, RRM2, APOC3, HEXB, TMEM158,
PTGER3, DPP4, SALL1, CTSZ, DEPP1, SULF1, PDGFRA, SPON2, LIPF, ARG1, NAV3, RPL10, CAPRIN2, RAB33A, KAT2B, MAP1A, GALNT1, GBA1LP, ANGPTL2, IGFBP5, AKR1B10, APLP1, DNAJC6, MICB, SLC17A5,
SLC5A6, HSPB8, GKN1, AHCYL1, MPO, CNN3, GATA2, SCD5, LOX, IDH1, MSN, GABBR1, TRIM22, ELANE, MKNK1, P4HB, SOX9, CHST11, MDM2, OLFM4, CCNG2, CPM, PLIN3, KPNA2, NUP85,
MACF1, JUP, TNIK, GBE1, FZD2, FTO, ZMIZ1, PFN2, CANX, ADH5, NT5E, ITGA6, BSG, SLC18A1, MAPT, WDR45B, CSF2RB, MUC16, ATN1, EMX2, RNF24, DLK1, FKBP14, VPREB1, ISG15,
CPA3, ZEB1, SGCE, ERLIN1, NHERF1, TGIF1, GOLGA8A, PLAGL1, RECK, IER2, KLF1, MAN2A1, HOXA11, PLK2, AGT, MEN1, TYMS, ADAMTS5, SLC47A1, ATP10D, GLUD1, GLUD2, MCL1, SHISAL1, GFOD1

Link: https://ncbi.nlm.nih.gov/gene/84444
